Organism: Mus musculus (genes given as human orthologs)
Source: Harmonizome dataset RummaGEO Drug Perturbation Signatures
Set type: drug perturbation
Association: gene-drug perturbation associations by differential expression of gene following drug perturbation
Measurement: gene expression by RNA-seq

Decreased expression (7):
TEX15, DDX5, TENT5A, SUZ12, ERMAP, CAPS2, OR10Z1

Gene set: GSE68156_3_v_1_dextran_mouse
epithelial cells wt strain c57bl/6 vilcre none vs epithelial cells tg strain c57bl/6 vilcre cmvcanrf2 none (RummaGEO, )
Study: GSE68156
Link: https://rummageo.com/term-search?q=GSE68156
